Regulation of cytokine production in Primary T-cells, Interleukin-2 (IL-2) 500 IU/ml
Homo sapiens, BioGRID ORCS

Genes with a positive z-score are enriched in an IFN-gamma high population upon activation, suggesting the gene activity increases cytokine production|Genes with a negative z-score are depleted in an IFN-gamma high population upon activation, suggesting the gene activity inhibits cytokine production

Cells: Primary T-cells (T cell)
Setup: Cytokine exposure, 8 Days, Interleukin-2 (IL-2) 500 IU/ml
Phenotype: protein/peptide accumulation
Library: Human CRISPR Activation Pooled Library (Calabrese) (CRISPRa, activation, dCas9-VP64)
Format: Pool, phenotype screen
Genes scored: 572
Analysis: MaGeCK
Study: Schmidt R (2022), PMID 35113687

Hits (572):
IFNG, VAV1, CD28, TNFRSF1A, TNFRSF1B, RELA, TBX21, LCP2, IL1R1, CDKN1A, CD2, HELZ2, APOBEC3A, FOSL1, WT1, LAT, APOL2, TRIM21, DEF6, TRAF3IP2, FOXQ1, SLC16A1, PRDM1, BICDL2, CDKN2C,
OTUD7B, IL9R, AKAP12, DEPDC7, OTUD7A, TAGAP, FOXD2, ZC3HAV1, EOMES, KIF2C, PLCG2, CD27, NLRC3, APOBEC3D, APOBEC3C, CD247, PIK3AP1, MAP3K12, PRKD2, EMP1, TNFRSF9, TNFRSF12A, KIAA1143, KRT18, EMP3,
CREB5, LTBR, RAC2, PRDM13, UBE2D1, PLAGL1, PVR, NFKB1, SPA17, CNR2, GNA11, POU2F2, MARCKSL1, GAP43, CD58, TNFRSF8, GMFG, EPAS1, ZAP70, VCY, STAT4, CAVIN2, GLMN, FOXO6, FOXD1,
RHOG, MERTK, GPR18, NUDT12, SIRT1, CDKN1C, RIN2, HLA-DOA, KANSL3, ST6GALNAC1, MGST3, MTMR7, SCAMP3, COG7, FASN, BAZ1A, ORAI3, GSDMD, QKI, POLR2D, REL, BBIP1, EVL, CIDEC, CHD4,
APOBEC3G, IL6R, CUL1, MRPL58, POTEJ, NOTO, MXD3, GP9, SH2D1B, RNF183, RNF8, TMEM150B, MCF2L2, LINC02694, CLDN11, SP3, KLHL5, CD40, GBP4, BACE2, TCTA, CDKN2A, IL21R, CHD3, SLC12A9,
HLX, BTK, BAALC, XG, JPH1, FERMT3, LDB2, SOHLH2, RRAS2, IL2RA, NOTCH1, CRCT1, NFATC2, TNN, VASP, SLC7A3, MFSD2A, PAX2, RUNX3, DIRAS3, CXCL16, TMEM121, TRADD, SPDYE5, DUOXA2,
TIMM8B, CACNG5, LIFR, ST3GAL6, BLOC1S2, EPHB3, MALSU1, TSC22D3, ZNF592, KDM5B, PRMT6, SRC, TPGS2, WIPF1, APOBEC3F, PIP4K2A, TMEM63C, MYBPC3, IRX5, GSTM1, RNF169, TMSB4X, PAGE2, RFX6, RASGRP3,
GPI, CCN6, AP2A1, MLLT10, DOCK5, FLT3, STRIP1, GAL3ST2, MINDY2, ARHGEF39, MYO10, PAPOLG, FAT1, TIMD4, OR11G2, TIRAP, SUSD4, SVIL, GSX1, ATP5MK, KPNA1, CAMK1G, CCDC60, TCTN1, HOATZ,
TAB3, KCNK16, NFILZ, IFITM2, CEP78, H2BC9, ANKRD1, ARHGEF26, DDX19B, PIK3R6, NUP98, SLC19A1, EEPD1, PLEK2, RFC5, NQO1, SERPINB9, RETSAT, CTSK, FOSB, OTOA, AGAP1, HNRNPA1L2, NOP9, PATZ1,
GPR34, CENPQ, PROM1, TOB2, NDUFS8, PLCH2, L3HYPDH, SETSIP, SLC2A4, TSPYL6, RESF1, IRF4, LRRFIP2, GRIN3A, SCAF4, PITX1, OR56B4, CATIP, C15orf62, CCDC186, PRKAA2, SUMO1, OLA1, ITGAX, SRP14,
SHOC2, STKLD1, ODF2, RYR1, SLC30A3, GPRIN3, ZNF395, TNFRSF4, PRAME, TAF15, FAT3, CHRM4, ECPAS, NOS2, PRKCB, SLC37A4, BHLHE40, SHISA3, SYNPO2L, TMIGD1, RAB14, C11orf16, SAMD9, ZBTB9, SAMD8,
GNL3L, EBF1, CD37, METTL23, RIMBP3B, IGFBP7, CALHM6, SACK1A, CALN1, UGT3A1, ABCC2, PRKCH, TRIM6-TRIM34, WDR43, SRR, NR4A1, BTRC, NUP37, MAP1B, RBPMS, CCSER1, ZNF580, CIAO2A, EFS, VPS28,
ACSF2, CLDN10, CAPRIN1, BTBD2, POU4F2, CCT2, CD74, LY6G6D, PLAUR, DOK7, SH2D5, SMYD2, ARHGAP30, LMBRD2, RASAL3, AP1S3, TRAM2, STK38L, EPB41, CARF, SLC10A4, BACH2, FEM1C, NKX2-6, HMGA2,
TCEAL8, NR4A3, FAM53B, PNMT, PLXNA4, KLHL31, TMPO, SOWAHC, CEP164, MPHOSPH10P1, NPEPL1, SLC22A17, ZKSCAN4, PIGS, EEF1AKMT3, OR6M1, CD3G, ARHGEF35, CA9, ZNF106, UBQLN4, NDUFAF6, RAB3GAP1, LHCGR, ASTE1,
LYPD8, RREB1, FLNB, CDK6, SMYD3, KLHL42, PTPRH, YTHDC1, TMPRSS13, PBK, FAM135A, MAB21L2, SPATS2L, SMAD4, ZNF474, GATA4, ZNF445, EIF2B3, APIP, RAP2C, CCDC88A, SLA, LTA, ALPL, TEC,
PCDH17, TNF, CLCN2, IKBKE, LRP5, ADGRV1, UBAP2L, CALM3, DIO3, CASTOR2, TREX1, C2orf42, SIGLEC6, SERINC2, NR2F1, ITPKB, SPRY2, DBT, MIPEP, SH3KBP1, KRIT1, RBP7, UBE2L6, GPR4, EBF3,
EIF3K, ELOVL4, FAAP24, HRH2, RXFP4, BPHL, CD55, SPANXA2, SLC35A1, RASL12, ZEB2, PPP1R3G, LRRC4B, MBIP, SLC48A1, WDR45, THOP1, ISL2, CLDN25, CBFA2T2, USP9X, KRTAP6-3, TCEAL2, PEX11G, PRELP,
BANF2, NKX2-1, CD200R1, LAPTM4B, DGKK, ANO8, ZBTB25, MYB, FOXE1, TLX1, PTPN9, GNL1, DUSP15, TAS2R14, ITPKC, PTPN7, TMPRSS2, HERC1, MAT2B, SLC8A1, SHLD2, ENDOD1, TNNT2, CD34, HSH2D,
NRXN3, CALCR, RAP2B, LASP1, ZSWIM6, YTHDF2, SORBS1, LPAR5, ECEL1, KCTD10, ARAP3, DOCK2, ARL8B, ARHGEF11, HPCAL4, MBD1, KCNA1, TBX3, SLC24A2, SMAGP, MUC8, FOXI3, TRIM8, GOLGA8H, SLC6A8,
SOX18, DGKZ, TOM1L1, BLM, OPRD1, RFC2, RBFOX2, PITPNA, ZSWIM8, PTPN22, ANKRD12, KLF2, PIP5K1A, TRAF5, HKDC1, RETREG1, RHCE, SMOC2, CBLB, CST5, SPRED1, GCSAML, MSI1, ZDHHC23, ITPKA,
SDC3, USP10, SIGLEC10, PIP5K1B, PSTPIP1, ARHGAP15, PTMS, CEACAM1, SLC8A2, PDPN, SELPLG, SOX13, PEAK3, ARL11, SOX7, POLR3K, NFKB2, WLS, LMO4, B3GNT5, GCSAM, GABRQ, PCBP2, ATP2A2, FOXF2,
UBASH3B, POU2AF1, WNK4, CD44, SMAD9, IKZF1, TRIM28, FOXA3, PTPN12, NDNF, CD244, CEBPA, LAPTM5, LYN, NFATC1, XKR9, LCK, ARHGDIB, LRRC25, NFKBIA, CD52, PTPRC, SOCS3, CD5, RNF19B,
CEBPB, SPN, SETD1B, GRB2, LAX1, INPPL1, GATA6, BTLA, MUC21, IL2RB, EBF2, GATA3, FOXL2, FOXF1, IKZF3, GRAP, FOXL2NB, JMJD1C, MUC1, SLA2, LAT2, MAP4K1
